# LGR5

Organism: Homo sapiens
Source: Harmonizome dataset LINCS L1000 CMAP CRISPR Knockout Consensus Signatures
Set type: gene perturbation
Association: gene-gene associations by differential expression of gene A following perturbation of gene B
Measurement: gene expression by L1000 assay

leucine-rich repeat containing G protein-coupled receptor 5.  (NCBI Entrez Gene Database, 8549)

Increased expression (250):
IFI27, XIC, GNAS, UCHL1, FABP5, ASS1, CRABP2, CEACAM6, AKAP8, HSPA1A, SSBP2, SPRR3, BEX1, GUSBP3, ECM1, CYP4B1, ATF3, CEACAM5, TUBB2B, CLIC5, NFATC3, CXCL14, SPINK5, CHAC1, ASAP1,
FABP4, ALDH7A1, RET, HSPB8, LY6D, S100A9, PSMD4, COG7, AQP3, EIF2S3, AUTS2, SPRR1B, BHLHE41, RGCC, EGFL6, FIS1, CRK, TYRP1, SYT1, FGF13, ALOX5AP, RASA4, ZMAT3, RBMS1, KRT13,
ZNF394, TRIP6, PODXL, OXTR, SPRR2B, GPRC5A, AKAP12, DEFB1, ZNF652, NEFH, FOLR1, FLRT3, TPBG, BMP7, S100P, PI3, RAPGEF2, TENT5A, SERPINB2, LAMP3, OXA1L, IVNS1ABP, KLK6, MYO1B, IFI44L,
ASNS, CXCL8, MX1, NRN1, S100A7, CAPN3, LGALS3BP, MKNK2, LOXL1, EGR2, SLC6A14, IFIT1, MGLL, HLA-B, FSTL1, CHD7, TACSTD2, TCN1, NPIPB3, DYNLL1, CA2, TXLNA, PHLDA3, FMO2, OAS1,
HSP90AB1, MAL, PSAT1, TPM4, CDH3, NTRK2, KPNB1, ADGRL2, ALDH5A1, PNMA8A, CDKN1A, ZKSCAN1, SEZ6L2, PDZD2, EMP1, MME, CEACAM1, ERAP2, SPRR1A, NEBL, NES, CCN2, SPRED2, GOLGA8H, HMOX1,
GAB2, HSP90AA1, DDX21, ACTA2, KLF7, PLK2, TMPRSS11E, CSRP2, CD93, H2AC6, PRDX2, CCNG1, RNF125, ZNF44, CXCL12, LRRC37A3, EPB41L3, MVP, DCTN4, PPP1R15A, RPS6KA2, PTN, CDH5, PHLDA1, CD99,
IER5, RFTN1, KDM6A, PAK1, NIBAN1, PELI1, PMAIP1, EGR1, PIP5K1B, SCGB2A2, VEGFD, GPM6B, ZYX, LDB2, SERTAD2, SLC16A1, MSX1, FLT1, IFRD1, SEC62, HSPD1, GSTP1, STX3, TAC1, ANXA1,
AHCYL2, SCEL, DKK1, PCOLCE2, STC2, SERPINB4, CLCA4, KRT1, S100A11, TRIM29, FXYD3, PNMA2, TGFBR3, CHGB, SLC67A1, ATF4, MARF1, SYNGR3, TARBP1, REL, FGFR1, CUX1, RSL1D1, ELL2, SMC1A,
LYPD1, IFI16, TMPRSS4, SLC35E1, KLK10, HPGD, TRIM22, RRAGC, PLAUR, KLK11, MECOM, CRYAB, MCL1, VCL, GYG2, LMCD1, HMBOX1, UBXN7, RASSF2, AKIRIN1, SPRY2, SAMD9, RTCA, RCAN1, PDZK1IP1,
BBOX1, KLK13, RGS5, PAPSS2, LARP1, MID1IP1, DAXX, C5AR1, INAVA, KLF6, SCD5, ZFAND5, ADAMTS1, LAMP5, ADGRG2, EMX2, RRS1, EHD3, PPID, UBA1, LEF1, PTHLH, EDNRB, RHCG, MAP4K4

Decreased expression (249):
TIMM22 HS2ST1 PLK1 IGFBP1 RRAGA TMT1A CXCL9 PLAAT4 ADAMDEC1 RPS4Y1 PLOD2 UGT2B28 TMEM158 ZBTB18 SLC3A1 GSTM3 SCRG1 CRLF1 DCXR TXNDC9 TXNIP EPCAM RPA3 TSPAN4 NAT1
SPINT2 VTCN1 PLA2G2A FADS1 ELOVL5 METRN BAD SLC37A4 FST MAP3K5 CLEC10A LTBP2 AGPAT5 COMP MAP7 PRKACB NPM3 EMP3 IGFBP5 LGALS2 PRPF4 H2AX CILP SLC38A1 GBP1
SERPINE2 INSIG1 CYBRD1 VCAM1 WDR7 CD2 PDE10A COMMD8 ALDH1A1 DSP CSGALNACT1 VAMP8 TMEM14B HMGN4 WTAP CRIP2 AKR1C3 NRGN VNN1 RARRES1 FXYD2 CCL8 CHST2 STEAP1 CLGN
APMAP RAPSN CCNB2 ALDH2 CRYM GNAO1 CENPM PDLIM3 KLHDC3 TMEM38B ASB13 CLCA1 AKAP7 LUM NSL1 TMEM106C CIB1 IL1R1 SDC4 IL7 CCP110 PDLIM4 ACTL6A PSPH KYNU
FTH1 MAD2L1 TPSAB1 ADAM28 NBL1 PID1 SAR1B ERI2 NIPSNAP2 MCTP1 APOBEC3G LYL1 REG3A NUDT9 PMP22 SSX2IP TMEM165 HMGB3 TM4SF4 TGFB1 RACGAP1 DEK NUSAP1 SELENOW DOCK4
REG1B EVI2A DGKZ WBP1L IDH2 APOB UPK1B KRAS TSPAN12 GMDS ENC1 UGT2A3 OVGP1 CIAO3 GZMK GALNT1 HBZ CBX6 TWF1 CP PDGFRA SLC27A5 GFAP MACROD1 CD7
MINPP1 CDCA4 NOTCH2 PLN MAMLD1 THAP12 NNMT PSD3 RAB20 DEFA6 H1-0 CCDC92 PCP4 GALNT10 H1-10 CNOT7 TMEM126B ENPP1 UGT2B17 CRIPT ATF1 AKR7A2 NEK2 UGT2B15 HLA-DMB
SPTSSA DES ELOVL6 CCL5 TMX1 MED7 ZDHHC6 NDUFA5 SREBF1 TOB1 PPP1CC VDAC3 IQGAP2 ZNF226 EREG SLC25A14 SLC26A2 CCL19 ITGB3BP PIK3R1 ZBTB38 SAMSN1 GSTO1 CCL21 MAN1A2
CCR5 BRCA1 GPN3 SPINK4 CPS1 ACO1 UCHL3 RLIG1 LACTB2 MRTFB PDCD4 IDO1 GLO1 MRPL12 TDO2 DEFA5 APOBEC3B NKX3-1 ZCCHC24 EMC9 AKR7A3 IFI30 MCM6 MB ECI2
TMEM14A ARL6IP1 RAP2A SYNM SCAND1 MCUB DCK MNS1 TKFC EML3 TM4SF5 CAMKK2 CYP1B1 GLUD1 NSMF NRXN2 PFKL PPP1R2 ZCCHC10 HDAC2 C6 CREBL2 UBR7 CAAP1

Link: https://ncbi.nlm.nih.gov/gene/8549
